Organism: Homo sapiens
Source: Harmonizome dataset Carcinogenome Chemical Perturbation Carcinogenicity Signatures
Set type: small molecule perturbation
Association: gene-small molecule perturbation associations by differential expression of gene following small molecule perturbation
Measurement: gene expression by L1000 assay

Increased expression (17):
LCN2, DYNLT3, NUDT9, MAP3K4, PPARG, CRTAP, PROS1, GSTZ1, RRAGA, ADGRE5, GPER1, GFOD1, RAB21, NOTCH1, WASF3, SSBP2, PRKCH

Decreased expression (13):
PCNA, HMG20B, IARS2, TRIB3, TARBP1, SLC35F2, CHMP4B, TLCD3A, RBM15, CCNB2, HSD17B11, ISOC1, FASTKD5

Gene set: CRCGN013_HEPG2_24H:G11
sodium-nitrite 2.56 um perturbation at 24 h in HEPG2 (Carcinogenome)
